Organism: Homo sapiens
Source: CM4AI KOLF21J CRISPRi Gene Perturbation Atlas, Harmonizome

Up-regulated genes (257):
AANAT ACRBP ACSBG2 ACTL10 ACTL6A ADAT3 AKR1B15 ALLC ALOX5AP ANKRD2 ANKRD63 AP1G2 APBB1IP AREG ARX AUNIP B3GAT1 BDKRB2 BEST3 BTBD16 BTK C20orf202 C21orf58 CA9 CACNG2
CALML6 CALR3 CAPN14 CASQ1 CCDC83 CCL5 CCN5 CD101 CD300LF CDH19 CENPN CEP290 CERKL CHRNB1 CIITA CLCF1 CLCN1 CLRN1 CNTNAP4 COIL COXFA4L2 CPLX3 CRYBA1 CSTL1 CTSF
CX3CR1 CXCL16 DAPL1 DCLRE1A DCST1 DDR1 DDX53 DENND1C DEPP1 DGAT2L6 DLK1 DNAH12 DOK7 DUSP15 ECHDC2 EDN2 EGR3 EIF4E3 EMP1 EPB42 F2RL2 F2RL3 F3 FAM181B FAM186A
FAM25C FBXL15 FCAR FGD2 FGFBP1 G6PC2 GH1 GLP2R GLT6D1 GNRH2 GOLGA6L7 GOLGA7B GOLGA8N GPR75 GPR83 GPX2 GRIN3B GTF3C4 GYPB HCRT HDC HIC1 HNF1B HPGDS HRCT1
HSD11B1 HSPB2 IGIP IL10RB IL5 IL6 IMPG2 IRAK1BP1 IRF8 IZUMO4 KBTBD12 KCNJ10 KCTD3 KIAA0232 KLHL6 KLK14 KRT23 KRT80 LCN15 LGALS14 LRG1 LRRC38 LRRN4CL LRTM3 LTF
LY6G6F MAMDC4 MAP1LC3C MARK1 MBNL3 MC1R MMP13 MPO MRPL51 MS4A13 MSH3 MT1X MUC22 MYO1A MYOM2 N4BP1 NMBR NTF4 OAS2 OIT3 OR6J1 OR8D4 PABPN1 PAICS PALMD
PAPOLB PAQR6 PATE2 PCDHGB2 PCP4L1 PGM5 PHKA1 PIWIL1 PKP1 PLA2R1 PLB1 PLEKHG7 PPFIA3 PPY PRB2 PRDM16 PRDM8 PRDX2 PRELID3B PRICKLE4 PROP1 PRRT1B PRRX1 PTCRA PTGDR
PTGDR2 PTPRQ PXT1 PYHIN1 RAMACL RASGRF1 RASIP1 RASSF10 RGPD4 RGPD5 RGS7 RGS8 RNASE1 ROBO4 RPL28 RSPH4A RUNX3 SCAI SCX SELENOI SERPINA12 SERPINB10 SERPINB3 SFXN3 SH2D4B
SLC15A2 SLC16A11 SLC22A31 SMIM38 SPATA31F1 SPHK1 SPINK4 SPRR2F SPRY3 SSX3 ST6GALNAC1 STAR SUSD2 SYCE3 SYT5 TANGO2 TAS2R10 TBX2 TBX20 TDO2 TFAP2E TGM4 THSD1 TICAM1 TM4SF1
TMEM150A TMEM88 TMEM89 TMEM95 TMIGD2 TNMD TOMM20L TRIM15 TRIM40 TRIM7 TRPM5 TUBA1C TUBA4B TUBB1 UBA5 UBE2QL1 UPK3BL2 USH1G UTS2R VAMP3 VMP1 VNN2 VSTM1 VWA3B WFDC13
XKR3 ZC3H8 ZCCHC10 ZNF556 ZNF589 ZNF703 ZNF747

Silenced gene: ANKRD65
